# Finasteride_A-172

Organism: Homo sapiens
Source: Harmonizome dataset Tahoe Therapeutics Tahoe 100M Perturbation Atlas
Set type: drug perturbation
Association: gene-drug perturbation associations by differential expression of gene following drug perturbation
Measurement: gene expression by RNA-seq

Finasteride perturbation in A-172 cell line (Tahoe Therapeutics)

Increased expression (100):
- DCBLD2 (discoidin, CUB and LCCL domain containing 2)
- PODXL (podocalyxin like)
- KCNMA1 (potassium calcium-activated channel subfamily M alpha 1)
- TRIO (trio Rho guanine nucleotide exchange factor)
- AHNAK (AHNAK nucleoprotein)
- FBN1 (fibrillin 1)
- NAV1 (neuron navigator 1)
- LOXL2 (lysyl oxidase like 2)
- APP (amyloid beta precursor protein)
- DST (dystonin)
- NAV2 (neuron navigator 2)
- SPTBN1 (spectrin beta, non-erythrocytic 1)
- CD44 (CD44 molecule (IN blood group))
- FNDC3B (fibronectin type III domain containing 3B)
- THBS2 (thrombospondin 2)
- GPC6 (glypican 6)
- FBXL7 (F-box and leucine rich repeat protein 7)
- KLF7 (KLF transcription factor 7)
- MYH9 (myosin heavy chain 9)
- AKT3 (AKT serine/threonine kinase 3)
- AUTS2 (activator of transcription and developmental regulator AUTS2)
- AHNAK2 (AHNAK nucleoprotein 2)
- RUNX1 (RUNX family transcription factor 1)
- HIVEP3 (HIVEP zinc finger 3)
- COL5A1 (collagen type V alpha 1 chain)
- SEPTIN9 (septin 9)
- DIP2C (DIP2 acetate--CoA ligase C (putative))
- AKAP12 (A-kinase anchoring protein 12)
- ITGB1 (integrin subunit beta 1)
- KCNQ5 (potassium voltage-gated channel subfamily Q member 5)
- COL5A2 (collagen type V alpha 2 chain)
- COL3A1 (collagen type III alpha 1 chain)
- ARHGEF10 (Rho guanine nucleotide exchange factor 10)
- BHLHE40 (basic helix-loop-helix family member e40)
- CDH13 (cadherin 13)
- TMSB4X (thymosin beta 4 X-linked)
- ATP13A3 (ATPase 13A3)
- SMYD3 (SET and MYND domain containing 3)
- ERRFI1 (ERBB receptor feedback inhibitor 1)
- FLNA (filamin A)
- PSD3 (pleckstrin and Sec7 domain containing 3)
- PRELID2 (PRELI domain containing 2)
- EGFR (epidermal growth factor receptor)
- PALM2AKAP2 (PALM2 and AKAP2 fusion)
- CACNA2D3 (calcium voltage-gated channel auxiliary subunit alpha2delta 3)
- MACF1 (microtubule actin crosslinking factor 1)
- HNRNPA2B1 (heterogeneous nuclear ribonucleoprotein A2/B1)
- YWHAQ (tyrosine 3-monooxygenase/tryptophan 5-monooxygenase activation protein theta)
- MYOF (myoferlin)
- SLC39A11 (solute carrier family 39 member 11)
- ADAMTS6 (ADAM metallopeptidase with thrombospondin type 1 motif 6)
- ANKRD36 (ankyrin repeat domain 36)
- DPYSL3 (dihydropyrimidinase like 3)
- RAI14 (retinoic acid induced 14)
- LAMC1 (laminin subunit gamma 1)
- SEMA5A (semaphorin 5A)
- NHS (NHS actin remodeling regulator)
- GLIS3 (GLIS family zinc finger 3)
- SLC5A3 (solute carrier family 5 member 3)
- ANXA2 (annexin A2)
- LOX (lysyl oxidase)
- HNRNPU (heterogeneous nuclear ribonucleoprotein U)
- SAMD9 (sterile alpha motif domain containing 9)
- ANO6 (anoctamin 6)
- CRIM1 (cysteine rich transmembrane BMP regulator 1)
- DYNC1H1 (dynein cytoplasmic 1 heavy chain 1)
- SBF2 (SET binding factor 2)
- TENM3 (teneurin transmembrane protein 3)
- IQGAP1 (IQ motif containing GTPase activating protein 1)
- ZBTB20 (zinc finger and BTB domain containing 20)
- LPP (LIM domain containing preferred translocation partner in lipoma)
- TNIP1 (TNFAIP3 interacting protein 1)
- AGAP1 (ArfGAP with GTPase domain, ankyrin repeat and PH domain 1)
- TPM3 (tropomyosin 3)
- CEP170 (centrosomal protein 170)
- SIPA1L3 (signal induced proliferation associated 1 like 3)
- CANX (calnexin)
- C1D (C1D nuclear receptor corepressor)
- ADAM19 (ADAM metallopeptidase domain 19)
- SLC22A23 (solute carrier family 22 member 23)
- FNIP1 (folliculin interacting protein 1)
- LHFPL2 (LHFPL tetraspan subfamily member 2)
- SPTAN1 (spectrin alpha, non-erythrocytic 1)
- ANKRD36C (ankyrin repeat domain 36C)
- SP3 (Sp3 transcription factor)
- ITGA2 (integrin subunit alpha 2)
- CAPN2 (calpain 2)
- YEATS2 (YEATS domain containing 2)
- NFE2L1 (NFE2 like bZIP transcription factor 1)
- NEK7 (NIMA related kinase 7)
- ZEB2 (zinc finger E-box binding homeobox 2)
- CKAP5 (cytoskeleton associated protein 5)
- CLIC4 (CLIC family member 4)
- EEF1A1 (eukaryotic translation elongation factor 1 alpha 1)
- EHBP1 (EH domain binding protein 1)
- WWTR1 (WW domain containing transcription regulator 1)
- COL4A2 (collagen type IV alpha 2 chain)
- ABCA1 (ATP binding cassette subfamily A member 1)
- TDRD7 (tudor domain containing 7)
- ZC3H11A (zinc finger CCCH-type containing 11A)

Decreased expression (100):
TMSB10 VIM SPARC GAPDH MT2A IGFBP3 NDRG1 PTMA CSTB MARCKS S100A6 FTL HSPA5 ZFP36L1 S100A10 DIRAS3 IFITM3 SERPINE1 HLA-B UBC PFN1 MT1X LMNA POTEF S100A11
P4HB SLC38A1 HSPB1 RPS19 RPS6 IFITM1 RPLP2 TPT1 ERO1A SLC25A37 ENO2 IFI6 CALM1 RPL37A ADM GARS1 WSB1 RPL28 RPL23 RPL35A HLA-C B2M LGALS1 TIMP2 DLG1
HILPDA GNAS SEC61G PKM RPL36 RPLP1 ISG15 UBE2B TAGLN2 IER3 S100A9 FAM162A PPDPF MAP1B SUCNR1 MYADM LY6E SERPINE2 VDAC1 RPS14 RPL12 PLAUR BSG UGCG TPI1
SCD RPL19 FOSL1 RPS27 PSMA7 KLF6 RAB7A RPS13 PABPC1 CYB5R3 EIF1 RPL31 CST3 PDIA3 ACBD3 VKORC1 GLRX H3-3B FN1 RPS3 RPS8 P4HA1 JUN NUCKS1 DKK1
